# Dapagliflozin ((2S)-1,2-propanediol, hydrate)_HepG2/C3A

Organism: Homo sapiens
Source: Harmonizome dataset Tahoe Therapeutics Tahoe 100M Perturbation Atlas
Set type: drug perturbation
Association: gene-drug perturbation associations by differential expression of gene following drug perturbation
Measurement: gene expression by RNA-seq

Dapagliflozin ((2S)-1,2-propanediol, hydrate) perturbation in HepG2/C3A cell line (Tahoe Therapeutics)

Increased expression (100):
- AKAP12 (A-kinase anchoring protein 12)
- SERPINE1 (serpin family E member 1)
- ERRFI1 (ERBB receptor feedback inhibitor 1)
- IGF2 (insulin like growth factor 2)
- FNDC3B (fibronectin type III domain containing 3B)
- TF (transferrin)
- SPTBN1 (spectrin beta, non-erythrocytic 1)
- SCD (stearoyl-CoA desaturase)
- PLOD2 (procollagen-lysine,2-oxoglutarate 5-dioxygenase 2)
- NEDD4L (NEDD4 like E3 ubiquitin protein ligase)
- C3 (complement C3)
- ENO1 (enolase 1)
- SOS1 (SOS Ras/Rac guanine nucleotide exchange factor 1)
- HIVEP2 (HIVEP zinc finger 2)
- DDIT4 (DNA damage inducible transcript 4)
- TRIO (trio Rho guanine nucleotide exchange factor)
- FN1 (fibronectin 1)
- PCBP2 (poly(rC) binding protein 2)
- RPL3 (ribosomal protein L3)
- HSP90AB1 (heat shock protein 90 alpha family class B member 1)
- ASPH (aspartate beta-hydroxylase)
- DTNA (dystrobrevin alpha)
- MYH9 (myosin heavy chain 9)
- MYO1B (myosin IB)
- HELZ (helicase with zinc finger)
- PLIN2 (perilipin 2)
- KDM3A (lysine demethylase 3A)
- SLC41A2 (solute carrier family 41 member 2)
- CCNY (cyclin Y)
- RPS18 (ribosomal protein S18)
- HOOK2 (hook microtubule tethering protein 2)
- GBE1 (1,4-alpha-glucan branching enzyme 1)
- AFDN (afadin, adherens junction formation factor)
- FHIP1A (FHF complex subunit HOOK interacting protein 1A)
- PTTG1IP (PTTG1 interacting protein)
- DSPP (dentin sialophosphoprotein)
- FAM107B (family with sequence similarity 107 member B)
- INSIG2 (insulin induced gene 2)
- VEGFA (vascular endothelial growth factor A)
- PPP6R3 (protein phosphatase 6 regulatory subunit 3)
- SERPINA1 (serpin family A member 1)
- CAMTA1 (calmodulin binding transcription activator 1)
- RALGAPA2 (Ral GTPase activating protein catalytic subunit alpha 2)
- FLNB (filamin B)
- BHLHE40 (basic helix-loop-helix family member e40)
- CP (ceruloplasmin)
- HMGA1 (high mobility group AT-hook 1)
- NUP58 (nucleoporin 58)
- CTNNA1 (catenin alpha 1)
- PPP1R15A (protein phosphatase 1 regulatory subunit 15A)
- SVIL (supervillin)
- PICALM (phosphatidylinositol binding clathrin assembly protein)
- RREB1 (ras responsive element binding protein 1)
- KMT2C (lysine methyltransferase 2C)
- SOD2 (superoxide dismutase 2)
- IGF2BP2 (insulin like growth factor 2 mRNA binding protein 2)
- MAP4K3 (mitogen-activated protein kinase kinase kinase kinase 3)
- STRN3 (striatin 3)
- KCMF1 (potassium channel modulatory factor 1)
- TNS1 (tensin 1)
- RB1CC1 (RB1 inducible coiled-coil 1)
- FMNL2 (formin like 2)
- PDIA6 (protein disulfide isomerase family A member 6)
- MSI2 (musashi RNA binding protein 2)
- GRB10 (growth factor receptor bound protein 10)
- LRRC1 (leucine rich repeat containing 1)
- WDR45B (WD repeat domain 45B)
- MACF1 (microtubule actin crosslinking factor 1)
- WAC (WW domain containing adaptor with coiled-coil)
- ATP13A3 (ATPase 13A3)
- PTK2 (protein tyrosine kinase 2)
- GRK3 (G protein-coupled receptor kinase 3)
- MTSS1 (MTSS I-BAR domain containing 1)
- KIF1B (kinesin family member 1B)
- NFATC2 (nuclear factor of activated T cells 2)
- UBR4 (ubiquitin protein ligase E3 component n-recognin 4)
- EEF2 (eukaryotic translation elongation factor 2)
- UBC (ubiquitin C)
- FBXO42 (F-box protein 42)
- ANKRD11 (ankyrin repeat domain 11)
- NDRG1 (N-myc downstream regulated 1)
- BRD4 (bromodomain containing 4)
- EEF1A1 (eukaryotic translation elongation factor 1 alpha 1)
- KIAA1217 (KIAA1217)
- TBC1D8 (TBC1 domain family member 8)
- LPP (LIM domain containing preferred translocation partner in lipoma)
- DARS1 (aspartyl-tRNA synthetase 1)
- SF3B1 (splicing factor 3b subunit 1)
- SNX9 (sorting nexin 9)
- MAP2K1 (mitogen-activated protein kinase kinase 1)
- SLC11A2 (solute carrier family 11 member 2)
- RAB6A (RAB6A, member RAS oncogene family)
- EGLN1 (egl-9 family hypoxia inducible factor 1)
- PFKFB3 (6-phosphofructo-2-kinase/fructose-2,6-biphosphatase 3)
- P4HA1 (prolyl 4-hydroxylase subunit alpha 1)
- PDE8A (phosphodiesterase 8A)
- ANO6 (anoctamin 6)
- ZFP36L1 (ZFP36 like 1 zinc finger CCCH-type)
- ANXA5 (annexin A5)
- PJA2 (praja ring finger ubiquitin ligase 2)

Decreased expression (100):
- PLCB1 (phospholipase C beta 1)
- TPT1 (tumor protein, translationally-controlled 1)
- RPL37A (ribosomal protein L37a)
- RPS6 (ribosomal protein S6)
- MT2A (metallothionein 2A)
- ITPR2 (inositol 1,4,5-trisphosphate receptor type 2)
- GAPDH (glyceraldehyde-3-phosphate dehydrogenase)
- APOB (apolipoprotein B)
- SLC38A2 (solute carrier family 38 member 2)
- RPLP1 (ribosomal protein lateral stalk subunit P1)
- NKD1 (NKD inhibitor of Wnt signaling pathway 1)
- TM4SF1 (transmembrane 4 L six family member 1)
- MBNL3 (muscleblind like splicing regulator 3)
- RPS12 (ribosomal protein S12)
- GPC3 (glypican 3)
- TMSB10 (thymosin beta 10)
- ABTB3 (ankyrin repeat and BTB domain containing 3)
- EHBP1 (EH domain binding protein 1)
- JMJD1C (jumonji domain containing 1C)
- RPL11 (ribosomal protein L11)
- RPS8 (ribosomal protein S8)
- RPL35A (ribosomal protein L35a)
- PTCHD4 (patched domain containing 4)
- RPS19 (ribosomal protein S19)
- RPL23 (ribosomal protein L23)
- MAML2 (mastermind like transcriptional coactivator 2)
- RPL26 (ribosomal protein L26)
- RRBP1 (ribosome binding protein 1)
- ROCK2 (Rho associated coiled-coil containing protein kinase 2)
- FBF1 (Fas binding factor 1)
- RACK1 (receptor for activated C kinase 1)
- SERPINA3 (serpin family A member 3)
- RPS27A (ribosomal protein S27a)
- RPL12 (ribosomal protein L12)
- MARCKS (myristoylated alanine rich protein kinase C substrate)
- FARP1 (FERM, ARH/RhoGEF and pleckstrin domain protein 1)
- UBE2D2 (ubiquitin conjugating enzyme E2 D2)
- SLC6A14 (solute carrier family 6 member 14)
- SNTB1 (syntrophin beta 1)
- MAP4K4 (mitogen-activated protein kinase kinase kinase kinase 4)
- FTL (ferritin light chain)
- RPLP0 (ribosomal protein lateral stalk subunit P0)
- ARL6IP1 (ARL6 interacting reticulophagy regulator 1)
- RPL9 (ribosomal protein L9)
- RBM25 (RNA binding motif protein 25)
- TNFSF14 (TNF superfamily member 14)
- IER3 (immediate early response 3)
- APOE (apolipoprotein E)
- RPL36 (ribosomal protein L36)
- ACTN4 (actinin alpha 4)
- RPL37 (ribosomal protein L37)
- UBASH3B (ubiquitin associated and SH3 domain containing B)
- NCOA7 (nuclear receptor coactivator 7)
- RPL5 (ribosomal protein L5)
- ITGB5 (integrin subunit beta 5)
- VMP1 (vacuole membrane protein 1)
- RPL30 (ribosomal protein L30)
- RPL31 (ribosomal protein L31)
- MALT1 (MALT1 paracaspase)
- ZBTB20 (zinc finger and BTB domain containing 20)
- HSPD1 (heat shock protein family D (Hsp60) member 1)
- RPS21 (ribosomal protein S21)
- NPR2 (natriuretic peptide receptor 2)
- CCDC146 (coiled-coil domain containing 146)
- LCN2 (lipocalin 2)
- PEG10 (paternally expressed 10)
- MDM2 (MDM2 proto-oncogene)
- RPL13A (ribosomal protein L13a)
- RPL19 (ribosomal protein L19)
- RPS24 (ribosomal protein S24)
- EGR1 (early growth response 1)
- PABPC1 (poly(A) binding protein cytoplasmic 1)
- KIF5B (kinesin family member 5B)
- SELENOP (selenoprotein P)
- PRRC2C (proline rich coiled-coil 2C)
- OSMR (oncostatin M receptor)
- RPL4 (ribosomal protein L4)
- ZMYND8 (zinc finger MYND-type containing 8)
- PTPN12 (protein tyrosine phosphatase non-receptor type 12)
- CENPF (centromere protein F)
- RBM39 (RNA binding motif protein 39)
- N4BP2L2 (NEDD4 binding protein 2 like 2)
- PDGFB (platelet derived growth factor subunit B)
- ATP1B1 (ATPase Na+/K+ transporting subunit beta 1)
- SYNJ2 (synaptojanin 2)
- RPS17 (ribosomal protein S17)
- STXBP5 (syntaxin binding protein 5)
- RPL35 (ribosomal protein L35)
- GCC2 (GRIP and coiled-coil domain containing 2)
- PLAC8 (placenta associated 8)
- MKI67 (marker of proliferation Ki-67)
- DHRS2 (dehydrogenase/reductase 2)
- NACA (nascent polypeptide associated complex subunit alpha)
- SLC25A3 (solute carrier family 25 member 3)
- RPS5 (ribosomal protein S5)
- PATJ (PATJ crumbs cell polarity complex component)
- ZCCHC7 (zinc finger CCHC-type containing 7)
- DHRSX (dehydrogenase/reductase X-linked)
- RPL17-C18orf32 (RPL17-C18orf32 readthrough)
- RPL27 (ribosomal protein L27)
